Organism: Homo sapiens
Source: Enrichr library Table Mining of CRISPR Studies
Set type: hits from tables of published CRISPR screens

Genes (22):
AGTR1, APOA5, APOC3, CD86, DHFR, DROSHA, EFNB2, ESR1, FGF20, FXN, HIF1A, HNF1B, HTR1B, HTR3E, INSR, MDM4, PALLD, PLIN4, REEP1, SLITRK1, SNCA, TP63

Gene set: Poly mirtss disease testing snps, PMC5413909 (Table1)
Study: PMC5413909
